Organism: Homo sapiens
Source: KEA3, L1000FWD kinase drug targets library
Content: genes that change under drugs that target the kinase (L1000)

Genes (450):
ABCC4, ACAT1, ACE2, ACOT7, ACOT9, ACP3, ACTG2, ACTN1, ACVR1B, ADGRG6, ADH1B, ADIPOQ, ADO, ADRB2, AEBP1, AGAP1, AGR2, AKR1B10, ALDH18A1, AMACR, ANK2, ANPEP, ANXA9, AOC1, APOLD1,
ARF4, ARG1, ARHGAP29, ARHGAP32, ARHGDIB, ARMCX6, ASAH1, ASPN, ATAD2, ATP2C1, ATP6V1D, ATP8A1, AUTS2, B4GALT5, BAG3, BASP1, BCL11A, BEX1, BGN, BHLHE41, BIK, BPHL, BPIFA1, BTBD3, C1QB,
C5, CA12, CA2, CADM1, CAP2, CAPZA2, CASP8, CAV1, CCL19, CCN1, CCN2, CCND1, CCND2, CCNG2, CD163, CD1A, CD1C, CD1E, CD36, CD47, CD93, CD99, CDK1, CDK14, CDKN1B,
CDKN2C, CEACAM1, CEACAM5, CELF2, CES3, CFB, CHI3L2, CHRNA3, CHST15, CHST2, CIDEC, CKB, CLC, CLCA2, CLDN8, CLTB, CNDP2, CNN3, COL10A1, COL11A1, COL1A1, COL5A1, COL5A2, CP, CPA3,
CPS1, CREB3L2, CROCCP2, CRP, CRYAB, CRYBG1, CSK, CSRP1, CST3, CSTA, CTSG, CXADR, CXCL8, CYBRD1, DBF4, DDC, DDX3Y, DHRS3, DMTF1, DNAJC1, DNAJC12, DOK5, DPP4, DSP, DUSP3,
DUSP6, EDNRA, EFEMP1, EFEMP2, EFNA1, EFNB2, EIF2S2, EIF2S3, EIF5A, ENAH, ENPP1, ENPP2, ENTPD1, ERBB2, ETV1, EVA1B, F13A1, F2RL1, FABP4, FABP5, FABP6, FAM107A, FAM114A1, FBP1, FCGBP,
FCGR1BP, FCGR2A, FCN1, FGA, FGB, FGG, FGL1, FHL1, FN1, FOLH1, FOXO3, FSCN1, FZD5, G0S2, G3BP1, GABBR2, GADD45B, GATA2, GATM, GBP2, GCLM, GFAP, GHITM, GHR, GLS,
GMFG, GOLGA4, GPM6A, GPNMB, GPRC5A, GPX7, GREM1, GSTM3, HAL, HAMP, HEBP2, HERC5, HERC6, HGD, HHEX, HIPK2, HK2, HLA-DQA1, HMG20B, HMOX1, HNMT, HOXA10, HOXB13, HOXC10, HOXC6,
HOXD1, HP, HPCAL1, HSP90AA1, HSPA6, ID1, ID3, IDH1, IDI1, IDO1, IER5, IGFBP1, IGFBP3, IGHD, IGHM, IGL, IGLJ3, IGLL1, IL6ST, IL7R, INA, INHBA, INHBB, INSM1, IRF6,
IRS2, ISG20, ISL1, ISLR, ITGA6, ITGAM, ITGB4, ITGB5, ITIH2, ITIH3, ITPR3, ITPRID2, JMJD6, KCNK5, KCTD12, KDELR2, KDM5D, KIAA0753, KIDINS220, KLF10, KLF4, KLF5, KLK2, KMO, KRT13,
KRT23, LAMA3, LAMP1, LAMP3, LAPTM5, LBP, LDHB, LEPR, LEPROT, LGALS2, LGALS3, LITAF, LMO3, LPGAT1, LRP10, LTBP3, LXN, MAFF, MAGEA11, MAGED1, MAGT1, MAN1A1, MAN2A1, MAOA, MAP3K8,
MARCHF3, MDFIC, MECOM, MEF2C, MFAP2, MFAP5, MFHAS1, MMP11, MMP12, MPZL2, MREG, MRPS16, MTDH, MTUS1, MTX2, MUC5B, MXRA5, MYH11, NAMPT, NCAPD3, NDRG1, NEFH, NET1, NFE2L3, NID2,
NINL, NKX3-1, NPY, NQO1, NQO2, NT5C2, NT5E, NUCB2, NUDT11, NUPR1, ODC1, OLFM4, OLFML2B, ORAI2, OXA1L, PAFAH1B3, PAPSS1, PCLAF, PDE8B, PDGFC, PDGFD, PENK, PEPD, PERP, PEX11A,
PFN2, PGF, PHACTR2, PHYH, PKP1, PLAGL1, PLCB1, PLIN1, PLIN2, PLOD2, PLS1, PLS3, PNKP, POLB, POLR2I, PON2, PRAF2, PRG2, PRKAR2B, PRKCZ, PROM1, PTCH1, PTGDS, PTP4A1, PYGB,
RARRES1, RASSF2, RBBP7, RBKS, RBM3, RELB, RFC2, RGS13, RGS16, RLN1, RNF19A, RPN2, RPS11, RUBCNL, S100A10, S100A6, S100P, SAT1, SATB2, SCD5, SCNN1A, SCUBE2, SEC62, SEMA3B, SERPINA3,
SERPINE2, SGCE, SI, SINHCAF, SKAP2, SLC12A8, SLC16A2, SLC19A2, SLC27A3, SLC2A10, SLC35E3, SLC37A4, SLC3A1, SLC5A6, SLPI, SOD2, SORBS3, SOX4, SRD5A1, SSBP3, SST, ST7, STC1, STK3, STXBP1,
SYNJ2, TBC1D4, TBCB, TBPL1, TCF4, TES, TESC, TF, TFF1, TFPI2, TGFA, TGFB1I1, THBS2, THY1, TLE1, TLE2, TMEM45A, TMF1, TMPO, TNC, TNFAIP8, TNFSF10, TRH, TRIB2, TRIP6,
TSPAN1, TUBB2A, TUBB3, TUBB4B, TUSC3, TXN, TXNIP, TYMS, UBE2S, UBXN4, UCP2, UGDH, UGT2B28, USP14, VGLL1, VSIG4, WNT5A, WSB1, XBP1, XIST, YIPF6, ZBED2, ZDHHC13, ZHX2, ZNF91

Set: PIK3CB.PIK3CD CPC014 VCAP 24H:BRD-A41692738-001-01-9:10
